Set: Saquinavir_CHP-212
Species: Homo sapiens
Database: Harmonizome dataset Tahoe Therapeutics Tahoe 100M Perturbation Atlas
Description: Saquinavir perturbation in CHP-212 cell line (Tahoe Therapeutics)
Set type: drug perturbation
Association: gene-drug perturbation associations by differential expression of gene following drug perturbation
Measurement: gene expression by RNA-seq

Increased expression (100):
LSAMP, LINGO2, FMN1, GBE1, ZBTB20, PLEKHA5, EXT1, TAS2R14, PTPRD, DST, ENAH, PLAT, VCL, NAMPT, TLE4, PDE4D, PLPP1, BPTF, VPS13B, IMMP2L, TCF7L2, ZSWIM6, AEBP2, NRIP1, TMTC2,
ZFC3H1, ANTXR1, PGK1, LRFN5, NAP1L1, CEMIP, VMP1, PDE3A, LRBA, MED13, REV3L, MYO1E, STAT3, RBPJ, MEF2A, GAB2, BCAS3, MEIS2, PSD3, ITGAV, ANK3, PTEN, PPFIBP1, ADARB1, ZNF804A,
MAP1B, RBMS3, SPAG9, ADGRB3, ERC1, ANO6, CCNH, KAT6B, PTPRE, AHR, MBD5, PEAK1, SMURF2, FRMD5, PACS1, TOP1, CDK19, SEC31A, PHF3, HMBOX1, FNDC3B, ADGRG6, PRKCA, NPAS2, ARID5B,
EIF1, MAP3K1, ZNF292, PARD3, INTS6, LGR5, KDM4C, DENND4C, AFF4, NFAT5, CACNA2D1, PPP1R13B, NUFIP2, STXBP4, PRKAR1A, CDKAL1, DYNC2I1, RBMS1, ST6GALNAC3, HDAC8, NR4A3, CEMIP2, SMYD3, ITPRID2, CD36

Decreased expression (100):
- DDX1 (DEAD-box helicase 1)
- IGF2 (insulin like growth factor 2)
- PTMA (prothymosin alpha)
- RPL23 (ribosomal protein L23)
- CENPF (centromere protein F)
- HSP90AA1 (heat shock protein 90 alpha family class A member 1)
- TOP2A (DNA topoisomerase II alpha)
- TMSB10 (thymosin beta 10)
- VIM (vimentin)
- S100A9 (S100 calcium binding protein A9)
- FTL (ferritin light chain)
- AKAP12 (A-kinase anchoring protein 12)
- RPLP1 (ribosomal protein lateral stalk subunit P1)
- RPL35A (ribosomal protein L35a)
- PRRC2C (proline rich coiled-coil 2C)
- RPL34 (ribosomal protein L34)
- RPS6 (ribosomal protein S6)
- SPARC (secreted protein acidic and cysteine rich)
- HNRNPA2B1 (heterogeneous nuclear ribonucleoprotein A2/B1)
- RPS14 (ribosomal protein S14)
- PDIA3 (protein disulfide isomerase family A member 3)
- P4HB (prolyl 4-hydroxylase subunit beta)
- RPL12 (ribosomal protein L12)
- RPS29 (ribosomal protein S29)
- RPL18 (ribosomal protein L18)
- HSP90B1 (heat shock protein 90 beta family member 1)
- AHNAK (AHNAK nucleoprotein)
- CALR (calreticulin)
- GAPDH (glyceraldehyde-3-phosphate dehydrogenase)
- DACH2 (dachshund family transcription factor 2)
- SF3B2 (splicing factor 3b subunit 2)
- MKI67 (marker of proliferation Ki-67)
- B2M (beta-2-microglobulin)
- RPL36A (ribosomal protein L36a)
- CLTC (clathrin heavy chain)
- RPL37 (ribosomal protein L37)
- POTEF (POTE ankyrin domain family member F)
- PKM (pyruvate kinase M1/2)
- SMC4 (structural maintenance of chromosomes 4)
- GARS1 (glycyl-tRNA synthetase 1)
- TOMM20 (translocase of outer mitochondrial membrane 20)
- LIMCH1 (LIM and calponin homology domains 1)
- HSPD1 (heat shock protein family D (Hsp60) member 1)
- PCBP2 (poly(rC) binding protein 2)
- NPEPPS (aminopeptidase puromycin sensitive)
- COPA (coat protein complex I subunit alpha)
- MATR3 (matrin 3)
- NPM1 (nucleophosmin 1)
- FOXK2 (forkhead box K2)
- SEPTIN2 (septin 2)
- ANKRD17 (ankyrin repeat domain 17)
- RPLP2 (ribosomal protein lateral stalk subunit P2)
- RPS17 (ribosomal protein S17)
- HDGF (heparin binding growth factor)
- RPL27 (ribosomal protein L27)
- POLR2A (RNA polymerase II subunit A)
- JPT1 (Jupiter microtubule associated homolog 1)
- COL1A1 (collagen type I alpha 1 chain)
- NACA (nascent polypeptide associated complex subunit alpha)
- RAB7A (RAB7A, member RAS oncogene family)
- RPS21 (ribosomal protein S21)
- LPIN1 (lipin 1)
- CNOT2 (CCR4-NOT transcription complex subunit 2)
- RPL19 (ribosomal protein L19)
- TOR1AIP2 (torsin 1A interacting protein 2)
- RPS23 (ribosomal protein S23)
- TPI1 (triosephosphate isomerase 1)
- CRH (corticotropin releasing hormone)
- RPL8 (ribosomal protein L8)
- HSPA5 (heat shock protein family A (Hsp70) member 5)
- RPS5 (ribosomal protein S5)
- SUPT6H (SPT6 homolog, histone chaperone and transcription elongation factor)
- UQCRB (ubiquinol-cytochrome c reductase binding protein)
- WDR43 (WD repeat domain 43)
- RPL21 (ribosomal protein L21)
- RPL36 (ribosomal protein L36)
- RGS5 (regulator of G protein signaling 5)
- CCND1 (cyclin D1)
- ATP5F1E (ATP synthase F1 subunit epsilon)
- RPS19 (ribosomal protein S19)
- IGFBP4 (insulin like growth factor binding protein 4)
- ZNF207 (zinc finger protein 207)
- DEK (DEK proto-oncogene)
- NME2 (NME/NM23 nucleoside diphosphate kinase 2)
- WSB1 (WD repeat and SOCS box containing 1)
- AP3B1 (adaptor related protein complex 3 subunit beta 1)
- SH3PXD2A (SH3 and PX domains 2A)
- NOP56 (NOP56 ribonucleoprotein)
- RPS2 (ribosomal protein S2)
- CHD6 (chromodomain helicase DNA binding protein 6)
- ANKHD1 (ankyrin repeat and KH domain containing 1)
- CDH13 (cadherin 13)
- RPS12 (ribosomal protein S12)
- MAP4 (microtubule associated protein 4)
- TTC17 (tetratricopeptide repeat domain 17)
- HMGB1 (high mobility group box 1)
- ATP5F1B (ATP synthase F1 subunit beta)
- RAB5C (RAB5C, member RAS oncogene family)
- EIF4G3 (eukaryotic translation initiation factor 4 gamma 3)
- TPM1 (tropomyosin 1)
